Set: CPC005 A375 24H-lasalocid sodium-10.0
Species: Homo sapiens
Database: Enrichr library LINCS L1000 Chem Pert
Set type: genes differentially expressed after treatment with a drug or compound
Resource: https://clue.io/

Up-regulated or higher (145):
ABCA4 ACP1 ADARB2 AGO2 AKR1C2 ALDH7A1 ALG8 ARHGAP28 ARHGEF3 ASRGL1 ATG5 ATP11B ATP2B1 ATXN10 BARX2 BATF BBLN BTF3P11 BUB1 C5 CA12 CALM1 CAPN7 CARD10 CAV2
CAV3 CBFA2T2 CBFA2T3 CBLL1 CCDC144A CCL25 CCP110 CCR9 CD300A CDC14B CDC40 CDH3 CDK10 CDKL1 CEP76 CFLAR CFP CHEK2 CHRDL1 COL1A1 COLEC10 COLGALT2 COQ8B CPD CRISP1
CRTAC1 CSDE1 CXCL11 DAG1 DCAF10 DCPH1 DCUN1D4 DENND2D DIO3 DLGAP4 DNAJB12 DNMT3L DSG2 DTL DTX3 ECHDC2 EDA EIF3M EP400 EPN2 EPOR ESR2 EZH1 FDFT1 FSCN1
GADD45B GATD3 GCFC2 GDI2 GHR GPR12 GRM4 GRM7 GSTT1 GTF2H2B HIGD2A HK1 HLF HTR3A HUS1 IFT122 IGHM IMPDH1 INF2 JPT2 KLHDC2 KLHL21 LAP3 LINC03124 LMF2
LMO4 MNAT1 MPC2 MTMR7 NABP1 NAXD NKAPD1 NOTCH1 NPM1 NR0B1 NR0B2 NRG1 PAX4 PLCE1 PLS1 POLE2 PPFIBP1 PPM1B PPP2R5D PRG4 PRKAG2 PRPF18 RAD50 RPS5 RPS6
SASH3 SDHAF3 SHTN1 SLC38A6 SMC1A SSBP2 STIMATE STXBP2 TAPBPL TAX1BP1 TBC1D1 TEFM TIGAR TKFC TM4SF4 TRAPPC3 VAV3 VCAN VEGFA XK

Down-regulated or lower (165):
CCT7, BABAM2, AVEN, CCNC, CALML5, ELMO1, QTMAN, CDC42BPA, FKBP1A, CACNA1I, LYRM1, IL21R, CACNA1S, DYNLL1, KIFBP, GP9, GPX7, CIAO3, WSB2, RPL39L, PAFAH1B3, BBS7, ADRB3, ANKRD27, CDC14A,
CACNA2D1, ALPG, STAT5B, GPATCH8, GMPR2, CDC123, ATP2C1, GUCY1A2, ADCK2, CYLD, APAF1, ATP5MJ, FLAD1, ESRRA, PTPRC, CDKL5, ZNF862, CNOT4, AAGAB, CD47, CDC16, ASTN1, NTRK2, TFDP1, BCAR3,
CRK, DAXX, H2AZ2, EGFR, CAPN1, ADGRB3, TMEM109, GRAMD1C, ARMCX6, ARMC8, FBXO38, ARHGEF40, HLF, FAM182B, COL18A1, EIF4G1, GFI1B, GML, MELK, ACTB, CDC25A, EML3, ACTR5, AHCYL2, EPHB1,
DUSP3, AP4S1, ATF7IP, GAPVD1, PPID, ARMC9, HPCAL4, TSR3, FUBP1, ACSBG1, ATP6V0C, CDH18, AKAP17A, NPRL3, FOLH1, H2BC9, CD69, DHRS9, LIG3, CCDC33, GPR25, CCL22, PCM1, COL5A1, ARL3,
CEP85, C7, HROB, CHD7, TMEM97, DPYD, EED, GTPBP2, CAPRIN1, CRISP3, FBXW10B, CAPRIN2, RAB27A, ATP6V0A2, GABBR1, GABRG2, NOP14-AS1, ASB1, RPN1, RPL23AP7, HMBS, ATP8B4, TEDC2, HOXB8, IKBKE,
PPP1R13B, FXYD3, IDH2, CYTL1, CES3, AMD1, CALM1, C6orf62, GARNL3, PPP1R7, IGF1R, WNT7A, SACK1E, AGK, FCAR, CABP1, ARID1A, CALCRL, DAG1, ADGRE3, CCDC40, ALOX12, ARAP3, ART3, BCL7A,
CASP10, BCL6, FRAT2, H2AC8, DLX4, DCP1A, DCAKD, ADCY1, RFNG, COL4A6, GTF2A1, OXCT1, CEP97, CAPNS1, CD86
